Gene set: Acvr1 Arrests Pediatric Gliomas GSE142776 1
Species: Mus musculus
Database: Enrichr library RNAseq Automatic GEO Signatures Mouse
Study: GSE142776
Set type: genes differentially expressed between conditions of a GEO RNA-seq study

Up-regulated or higher (250):
5730522E02Rik, A330044P14RIK, Acer2, Acvr1, Adam4, Adamts18, Adgrl3, Adgrv1, Akap9, Aldh8a1, Ankrd44, Anp32e, Apex2, Aqr, Arhgap11a, Arhgef26, Asb14, Ascl1, Ash1l, Asxl3, Auts2, Bach2, BC052040, Bcl11a, Brca2,
C920009B18Rik, Caps2, Cavin4, Cblb, Cbll1, Ccdc110, Ccdc112, Ccnd2, Cdk6, Ceacam19, Cenpf, Cep192, Cftr, Cntn4, Cobl, Cplane1, Cracd, Csnk1g1, Cttnbp2nl, Cwh43, Cybrd1, Dab1, Dcx, Dennd2d, Dhtkd1,
Dock7, Dpyd, Efna5, Egln3, Eif5b, Ep300, Epb41l5, Eqtn, Eya1, F830016B08Rik, Fam171b, Fchsd2, Fmn2, Fnbp1l, Foxd3, Foxp1, Foxp2, Fundc2b, Fus, Galnt3, Gata5, Gatad2b, Gm10286, Gm10292, Gm11110,
Gm11743, Gm12926, Gm13255, Gm13459, Gm13722, Gm14393, Gm14741, Gm14774, Gm14849, Gm15061, Gm15074, Gm15824, Gm15828, Gm17131, Gm18782, Gm18908, Gm19840, Gm19932, Gm20379, GM21962, Gm28693, Gm28900, GM29106, Gm35736, Gm42927,
Gm43498, Gm43596, Gm44853, Gm45105, Gm4924, Gm5778, Gm5934, Gm7309, Gm8113, Gm8498, Gm8809, Gm8839, Gm8855, Gm9930, Gm9964, Gnaq, Grin2b, Grk1, Gsap, Gsk3b, Gucy2f, Gxylt1, Has2, Hmga2, Hmmr,
Hnrnpd, Hnrnpul2, Homer2, Id1, Ifit1bl2, Ift52, Intu, Kcnq3, Klf7, Kmt2e, Lrch3, Lrrc31, Maml2, Map1b, Marchf1, Mbd5, Mdga2, Meis2, Metap1d, mt-Atp8, mt-Nd2, mt-Nd4, mt-Nd4l, mt-Nd5, mt-Nd6,
Mtrnr2l7, Myt1l, Nav1, Ncoa6, Neto1, Nfia, Npas3, Nphp3, Nrg3, Nsd3, Nsun7, Nucleolin, Obox4-ps24, Onecut1, Onecut2, Or51ab3, Pakap, Pbx1, Pcdh15, Pcdha11, Pcdha12, Pclo, Pdgfra, Pitpnb, Pla2g4c,
Pou6f2, Prb1b, Prc1, Prkar2a, Prkg1, Prrc2c, Ptprz1, Qser1, Rap2b, Rbm33, Rbms1, Rfx7, Rgs20, Rnf144a, Rpgrip1, Rprd2, Rtn1, Satb1, Sbf2, Scmh1, Scml2, Scn9a, Serpina9, Serpinb13, Sesn3,
Setbp1, Sh3rf1, Shc4, Shisa6, Shtn1, Skint4, Slc22a19, Smarcc1, Smok4a, Snhg11, Sobp, Sox11, Sox5, Srrm1, Ssh2, St8sia2, Taf15, Tanc2, Tcf7l1, Tdrd5, Tead1, Tet2, Tfap2a, Timp3, Tox,
Tox3, Trim30d, Tyms, Ugdh, Unc13b, Unc5d, Vcan, Veph1, Vmn2r55, Wasf1, Ylpm1, Ywhae, Zbtb37, Zcchc2, Zfhx3, Zfhx4, Zfp268, Zfp503, Zfp57, Zfp704, Zfp773, Zfp804b, Zfpm2, Zim1, Zkscan2

Down-regulated or lower (250):
Hapln2, Acaa2, Mif4gd, Nfkbid, Arc, Commd1, Jam3, Sdc4, Sec14l5, Tmem63a, Hgsnat, Rassf10, Ptpn13, Ermn, S1pr5, Nde1, Rab7b, Slc25a48, Herpud1, Mroh7, Neu4, Scn4b, Pdlim2, Barx2, Apod,
Ccdc32, Scg5, Itpr2, Isoc2b, Map6d1, Fa2h, Prdx6, Fcgrt, Tmem125, Tmbim1, Myh3, Mx2, Fgfr2, Acss2, Kcne4, Mtfp1, Pithd1, Dusp15, Cabp7, Depdc1b, Icam1, Zbtb7b, Acat2, Chi3l1, Bcas1,
Fgf3, Wnt11, Hr, Ldlrap1, Plxnb3, Elovl1, Pgam1, Syk, Pllp, S100a4, Gpr62, Epcam, Borcs5, Csad, Mrpl20, Tmco4, Gde1, Erbb3, Arhgef10, Fdps, Ppp1r14b, Oxld1, Srpk3, Tg, Cox7a2,
1700067K01Rik, B3gnt2, Gatd3a, Lgmn, Aldh3b1, Mrpl24, Galnt6, Vmn1r-ps32, Myoc, Bace2, Plac9, Map7, Tyrobp, Apln, Marchf8, Ctsk, Cela1, Ddx59, Alox5, Dolk, Mdh1, Mrpl21, Tpm2, Gjb1, Gpd1,
Tmed4, Arpc1b, Sirt2, Pycr2, Arpc1a, S100a16, Chn2, Plekhh1, Trf, Sis, S100a1, Slc5a11, Ttr, Rnf122, Ube2d-ps, Sgk1, Zfp740, Cd82, Kcnk13, Zfp365, Npc2, S100b, Ebp, 6030445D17Rik, Mrps18b,
Rhou, Nipal4, Lima1, Tmem198b, Rab33a, Tspan15, Bdh2, Mal, Wnt3, Aqp1, Gm14494, Mrpl44, Fignl2, Carhsp1, Tef, Psat1, Sdhc, Tm2d2, Lpar1, Nfs1, Tmem98, Plp1, Ntpcr, Irag1, Stx2,
Opalin, Mcam, Slc4a11, Enpp2, Il12rb1, Plaat3, Mog, Tmem278, Ppm1j, Gpn2, Eml1, Tppp, Mag, Cyp27a1, Ccdc91, Tsacc, Fdft1, Angpt4, Cd81, Ca14, Csrp1, S100a6, Rasgef1b, Prcd, Syde2,
Adamts4, Cilp, S100a13, Spart, Mrgprf, Gltp, Tmco6, Slc45a3, Cers2, Ndufa12, Hspa2, Dexi, Art2b, Gm16209, Septin4, Bmf, Olfml2b, Itga9, Ctsl, Acsl1, Frmd8, Atp6v0a2, Gm20518, Casr, Ldlr,
Gjc2, Gpr37, Npr1, Ppp1r16b, Acaa1b, Tagap, Sh3gl3, Ccnd1, Cyp2j12, Cpt2, Atp6v0b, Lmod1, Fbxo27, Procr, Thrsp, Epb41l2, Gna15, Arhgap4, Bmp4, Tmem255b, Smim20, Mbp, Gsn, Enpp6, Pyy,
Alkbh4, Mobp, Lss, Il17ra, Itgb7, Plekhf1, Klf13, Cnp, Dbndd2, Bfsp1, Cd14, Atp5f1a, Sgcg, Ceacam10, Hjurp, Cnksr3, Ndufa7, Rpl13a, Tmem268, Gramd2b, Vsir, Cemip2, Kremen1, AI467606, Cldn14
